Organism: Rattus norvegicus
Source: Enrichr library DrugMatrix
Set type: genes differentially expressed in rat or human cells and tissues after a compound
Resource: https://ntp.niehs.nih.gov/drugmatrix/

Up-regulated or higher (305):
Cotl1, Uso1, Tmem14c, Umod, Wbp1l, Laptm4b, Tubb5, Akr1b15, Dek, Tbc1d14, Plpbp, Nr2f6, Wsb2, Igsf11, Bcap31, Acy1, Hk1, Sdcbp, Rfk, Atp5mc3, Csrp1, Esd, Dhrs11, Tmed2, P4ha1,
Ibsp, Ces1c, Pacc1, Dnpep, Nedd8, Gpat4, Pcbp1, Nedd4, Gars1, Plcg1, Cdc42, P4hb, Srsf5, Ipmk, Raly, Clcnka, Btbd2, Ndufv2, Gstm1, Gsta3, Defb1, Manba, Calm2, Dcxr, Acadm, Maf1,
Rps20, Rnf19a, Golga7, Dcakd, Itgb1, Cs, Use1, Ints14, Il6st, Aadat, Stard7, Pccb, Dio1, Ltbp4, Anxa5, Prdx1, Nek7, Snw1, Gem, Cops4, Irak2, Gclc, Zfp36, Slc25a3, Hnrnpk,
Ppfibp1, Anpep, Abcc4, Mrpl18, Flna, Ndfip1, Gstt3, Vdac3, Gpx3, Stmn1, Btg2, Cfl1, Odc1, Egf, Ldha, Pnp, Phb2, Pllp, Pkdcc, Spon1, Slc37a4, Gadd45a, Ppp2r1b, Prap1, Ankrd13c,
Atp6v1a, Irf2bpl, Klk1b3, Nfe2l2, Rbbp7, Hspa4, Swi5, Fzd5, Casr, Spp2, RT1-DMb, Rpsa, Rab11a, Nudt4, Gpr21, Nt5e, Cxxc5, Usp2, Plau, Znrf1, Usp14, Rfx1, Adi1, Clta, Myh9,
Hnrnpm, Ranbp1, Tgoln2, Ppp1r1b, Ehd1, Herpud1, Slc7a12, Rpl39, Cd74, Espn, Camk2n1, Acox1, Vdac2, Niban2, Rap1gap, S100a4, Akr1b1, Tmem183a, Ndrg1, Tsc22d1, Picalm, Serp1, Bckdhb, Pts, Rufy1,
Glul, Zc3h15-ps3, Tob2, Chmp5, Mrpl28, Pnrc1, Upb1, Gabarap, L1cam, Osgin1, Kiaa1191, Tmem256, Rack1, Per1, Sephs2, Mtmr10, Prkci, Ss18, Rab11fip3, Akt1, Mpc1, Lrp2, Csde1, Snx3, Bzw1,
Cx3cl1, Plat, Tubb4b, Kank1, Fam111a, Akr7a3, Txnip, Rpl10a, Itm2c, Nherf1, Cltc, Cbs, Sumo3, Ctbp1, Inmt, Selenbp1, Sod2, Pdia3, Cdh1, Atp5mc2, RGD1561181, Tyrobp, Dusp3, Tspan8, Nr1h4,
Tgm2, Sptbn1, Cldn3, Arl6ip5, Hp1bp3, Mrps33, Pacsin2, RT1-Da, Pcolce, Calm3, Mogs, Cox5a, Slc38a3, Hbs1l, Tfam, Amfr, Rheb, Ndel1, Copa, Cyb561, Rpl23, Spp1, Vdr, Uap1l1, Hspe1,
Slc38a2, Tsku, Plpp3, Psma6, Wdr1, Ivns1abp, Psmd2, Emc10, Cryab, Atp5po, Dusp7, Rps6, Samm50, Pgam1, Hao2, Ndufb5, Vps25, Sdhb, Folr1, Tspan3, Fads1, Slc3a1, Ltap1, Actr10, Glod5,
Nnt, Ammecr1l, Ldhal1, Fam120a, Mgst1, Abhd17c, Dlc1, Lmcd1, Sostdc1, Ltn1, Col4a5, Dst, Arl6, Prdx2, Slc31a2, Gatm, Snrpel1, Sypl1, Maf, Cdkn1c, Nrep, Sdhd, Txn1, Cpped1, Cd63,
Ptcd3, Map3k12, Tln1, Igfbp5, Rps19, Immt, Rpl10, Rin2, Mal2, Cox7b, Echs1, Cdkn1a, Aqp4, Gstp1, Trim35, Bckdk, Bri3, Dstn, Tpp1, H1f0, Slc25a25, Bmal1, Depp1, Psat1, Hsd11b2,
Churc1, Dennd5a, Ephx1, Smpd1

Down-regulated or lower (295):
Cxcl12, Fuca1, Chd1l, Mrps35, Suclg1, Iah1, Psmb2, Tff3, Mat2b, Rmnd5a, Nptxr, Grhpr, Rps3a, Mrpl17, Minpp1, G6pc1, Ttc1, Ldhb, LOC100910973, Haao, Cycs, Dapk1, Aifm1, Atp5mf, Gucy1b2,
Cd302, Bpnt1, Krt7, Gal, Fads3, Slc7a7, Mrpl16, Uqcc2, Rhoa, Fxyd2, Rps17, Fbxw11, Etf1, Ndufa5, Dusp2, Bsg, Puf60, Popdc2, Macrod1, Crb3, Vps29, Alad, Psmd13, Hrg, Glyatl2,
Msrb1, Ndufb8, Emc3, Calml4, Acaa2, Pfdn1, Vim, Calb1, Sod1, Mrps31, Gsta2, Prpsap2, Dnaja2, Slc3a2, Pabir1, Mrpl42, Pgk1, Scnm1, Ankrd37, Hspa8, Cuta, Ppp2cb, Ap3m1, Ugdh, Slco1a1,
Vps51, Ca2, Zfp36l1, Pfdn5, Ybx1, Nap1l4, Spats2, Scn4a, Mtarc2, Kifc1, Ddx1, Idh3g, Nr1h3, Kgd4, Mgp, Nit1, Med1, Btf3, Slc25a10, Larp4b, Manf, C5h1orf210, Galnt11, Gdi2, Tns1,
Ntmt1, Mmp2, Wdfy1, Grpel1, Prxl2b, Ethe1, Ndufa3, Cr1l, Bdh2, Gclm, Irf1, Hprt1, Chst10, Atp1b1, Rab5a, Tmem248, Ctdsp1, Baat, Nipsnap1, Auh, Nlgn2, Lamp2, Cisd1, Katnbl1, Pecr,
Cisd2, Slc25a45, Hmga2, Mrps25, Ciapin1, Cpq, Rrp7a, Pxmp2, Mrps7, Crat, Rpl35a, Bkgd, Psenen, Rhot1, G0s2, Kmt2b, Kctd6, Acadvl, Lamp1, Ccng1, S100a16, Pcsk7, Luc7l2, Clp1, Id3,
Anxa1, Sparc, Sert1, Fgf9, Lamtor2, Aldh6a1, Lage3, Alas2, Ivd, Adh1c, Higd2a, Tmem252, Rb1, Mrps5, Ppfia4, Atp6v1h, Ctsf, Adora3, Rnf128, Atp2b1, Tmlhe, Sult1c2a, Slc17a5, Araf, Psmc2,
Fhl1, Plaat3, Cisd3, Eef1b2, Ceacam9, Ndufb11, Pbld1, Plin3, Sars1, Rarres2, Acsm2, Enpep, Rnf181, Anp32a, Rpl32, Capn15, Nr0b2, Apoe, Pgap6, Arl2bp, Jade1, Cdip1, Bmp4, Fth1, Apcs,
Slc4a4, Acat1, Tceal9, Selenop, Mdh2, Gc, Thnsl2, Tmem126a, Cyb5a, S100b, Coa5, Hddc3, Tbca, Hmgn1, Sar1b, Dao, Ehhadh, Hacl1, Cul3, Decr1, Sdf4, Cnn3, Grem1, Dpp4, Eif3h,
Tacr1, Dpp7, Mesd, Fbp1, Ggh, Rab29, Rpl12, Gss, Rab5if, Eps8, Lypla1, Pck1, Acadl, Inhbe, Fmo1, Perp, Itpa, Tln2, LOC103690178, Lhpp, Ak3, Dus1l, Rpl29, Atp6v0b, Cnot8,
Fahd2a, Mrfap1, Mrpl9, Emc2, Agxt2, Pdzk1ip1, Cyp2e1, Etfb, Psma4, Mrpl11, Arl8b, Fuom, Atp5f1a, Slc19a1, Khk, Cox14, Ndufs7, Scoc, Hadhb, Ndufs2, Galm, Slc22a2, Lrpap1, Sgta, Smad5,
Prodh2, Hmgb1, Cpt1a, Tmem147, Gadd45gip1, Ttyh3, Hspa5, Unc5a, Cstb, Ddc, Cela1, Pole4, Cmbl, Rbp1, Kcna2, Slc6a18, Sat2, Trappc1, Mrpl10, Uqcrc2

Set: Carboplatin-6 mg/kg in Saline-Rat-Kidney-5d
